HCAR1 knockdown 96h A549
Homo sapiens, Enrichr library L1000 Kinase and GPCR Perturbations

Set type: genes differentially expressed after knockdown, knockout, mutation or overexpression of the named gene
Resource: https://clue.io/

Up-regulated or higher (300):
C14orf93, OR7C2, IFNA16, GLP1R, PCDHB17P, MEST, PSMA2, CDS1, PRKCG, EIF3M, BBS9, ZNF268, FAM106A, RFXAP, MGC4859, ALDOB, PKD2L2, SPRR3, GAL, DDO, HS3ST1, CRYBA1, ACSL6, IQCH, RAC1,
GH2, LGALS4, SPACA1, MAGEB4, RPS17, GLRX, FGF18, ZNF394, RIOK2, PAWR, HOXA1, TRADD, SERTAD3, LPL, SLC5A12, IFT56, CGA, OR6A2, ZNF471, RPL21, CD48, FXR1, LINC00837, EIPR1, UBE2D3,
SHC1, ACOX3, MYH6, SIDT2, NUFIP1, MRPS14, RPS14P3, LAMA2, TAGLN2, MRPS18B, MRPS18A, GCKR, MFSD11, ZNF205-AS1, TMA7, SLC7A4, UCP1, NPAP1, RPL13, ZNF79, CYTH4, PDCL, ZNF343, LOC1720, SYCE1L,
BOP1, LMO1, FAM13C, NOTCH3, LOC100130741, WNT2B, OBI1, MARCO, RPL7, GADD45GIP1, PSMA5, CMKLR2, ODR4, ANKRD36BP2, MAPKAP1, IRF7, STEAP4, OR2F2, TBX1, BBS7, SH3GL1, ZNF771, QTMAN, PIGV, SNX7,
TBC1D30, RPS3A, EID1, NKIRAS2, PSORS1C1, ZC3H7B, LILRP2, TPT1, ATP1B4, PTH, DESI1, LOC100507284, KLHDC2, MTRF1, ARL3, SIGLEC6, MAGIX, C8G, TGFB2, GREB1L, HOXA2, NPHP1, DUSP1, LTF, ZNF355P,
KCNA2, LOC81691, KRT33B, AVPR1B, HCRTR1, ZNF391, NENF, ADARB2, PTPRJ, GSC2, ZNF214, MARK3, WNT1, AKAP11, LHCGR, RXYLT1, TMEM254, LHB, INPP5E, RNF19A, MGAT1, ULBP1, DHRS3, PSG11, POU1F1,
RPL5, PDZRN4, PGF, NECAP1, ERH, ETV2, MASP2, ASTN1, MAP1LC3C, CBX8, CLCN4, PDE4C, HMOX2, TRMT44, BPGM, SLC22A2, ATP5F1D, TRMT61A, FOXD3, SP140L, DHRS7, ZNF839, GTF3C4, CCDC121, RNF8,
RUNX1, FKBPL, VENTXP1, TEX15, MTNR1A, SPTB, NPR3, CNR2, DIS3, ZNF507, PRKN, CSH2, FSTL4, NEIL1, TRIM27, FAM20B, ZNF536, NACA, QTRT1, FUT7, DCAF13, SPINK1, FAM120C, SUCLG1, PHKA2,
ACOXL, MSH3, PPP1R11, HOXA5, CARS2, SLC4A5, PAX1, ZNF613, THAP9, GNL3LP1, ORAI3, FAABTP, LDHAL6B, MRPS18C, IMPG1, RPGRIP1, CYLC1, LOC51145, RAB9BP1, KLHL7, CIRSR, PCDH11Y, ACKR4, DHX34, RPL9,
CYP2J2, GH1, CLBA1, ZNF614, VWA7, UBE2D1, CTAGE9, PUF60, RALGDS, CXCR6, COQ8B, TDRD1, FAM224A, FERRY3, CSH1, SLC25A31, GNRHR, SLC2A2, MAPK13, FPR3, NCOA2, SAP30L-AS1, PRY, RAC2, GLRA1,
TNFRSF4, SURF1, MYO7A, TAP2, FMNL1, HMGN5, CSRP1, NVL, ELP4, SCN7A, CLCA3P, GPALPP1, GUCY2D, ANAPC13, POLR2L, RXRB, HFE, EDDM3A, NMBR, RPS14, PDHA1, LOC100127886, GPR65, MAPKAPK2, MUC3A,
CFHR2, DOP1A, RRP12, TAS2R9, TIMM17A, AFAP1, RPS28, CEP162, SDAD1, KLF12, DRICH1, RAVER2, SNX16, HERC4, TDRD3, HES2, PCDHGA11, CSHL1, VRTN, HSD3B1, CDK7, TBX5, COX7C, TRIM10, TJP3

Down-regulated or lower (300):
ADAM20, GINS3, ERBB3, SMAD6, SKAP1, KIAA0040, TERF2, PPP1R2, KDM4A, TNFRSF1A, CFAP74, FCHSD2, BLVRA, MARS1, ZMYM5, SYNJ2, CHAF1A, GUCA1B, PSMC3IP, WNT10B, PRKCH, MYO1A, MBD3, LOC729799, STX2,
IRGC, GJB3, MYT1, SOX1, TGS1, ATAD3A, P2RY2, SUZ12, ESPL1, COL18A1, PLK4, PIAS1, STXBP3, CTCF, MC1R, ATP1A3, SPEN, SH3YL1, GNAI1, NNT, GTF3C2, CWF19L1, ROS1, CLTB, SCN1B,
KRT76, TNFRSF21, ATP5F1B, CAVIN3, INCENP, TAFAZZIN, ABHD2, EPHA1, ZMAT4, DSC1, NIN, NFATC1, ARAP3, ASAP3, GLB1L, CDR2L, GFOD3P, FAM3C, PRO2012, ZNF770, SMARCC2, CDK2AP1, BIRC5, MMP13, DELE1,
EBP, GPAA1, EPHX3, NIT1, TRAF3IP2, ABCG4, TENT4A, MLEC, LOC100507424, NIPBL, CDCA8, ZNF500, CASQ1, C11ORF48, WNT16, FOXRED2, ANKRD40CL, CAVIN1, CRYBB2P1, PHOX2A, SLC25A40, CKAP5, IL2RA, PEX5, PRKAG2,
MAFB, COX6A1, ZWILCH, BCOR, SERPINB3, COXFA4L2, TEDAR, TXNRD1, RNF126, SOCS3, RDH11, TOP3A, DOCK1, EPS15, MTF2, LPCAT4, TACC1, UBA3, ARFGEF1, SLC8B1, CCDC88A, SLCO2A1, CACNG1, PGAP6, NPR2,
HOXC4, SRRM1, GPA33, UTRN, CDK5R2, HMGB1, PHF24, IRAK1, DUOX1, OR1A1, SRC, MED4, MOGAT2, BRCC3, FOXJ1, PTBP3, TCP11L1, PLIN2, PARPBP, CRYGC, HLA-DRB4, DNA2, UBE2I, TTK, CA6,
CUX1, CNTNAP2, KCNJ9, FAM186A, CARD10, RPAP2, TMCO1, FKSG49, AFF2, RRS1, EIF3K, RARS2, UCP2, COG5, GPN2, HNRNPUL2, MTNR1B, AKT3, WDR4, USP11, MITF, KIF5C, GPX7, ORMDL2, AMIGO2,
DKKL1, FOXM1, GFRA3, PPP1R17, KAT8, DYRK2, MMP11, ZBED5, SLC6A13, PTGDR, DPEP3, NUP50, PHF7, TBC1D29P, LPAR1, RCE1, FAM53B, SERPINH1, GOLGA2P5, MARCHF7, TRIB3, LEFTY1, HNRNPA3P1, EPB41L4B, TACC2,
TMEM248, RSF1, MAP6D1, MUC8, CACNA1S, MRC2, OR10C1, TUBGCP4, KRT38, RAB6A, CEP55, MAP3K1, TNFAIP1, HPS4, YWHAZ, IGFALS, CRY2, OPRM1, RMI1, PKMYT1, GP2, TRIP13, ST8SIA2, GINS1, PAX3,
KLK13, TYMS, TUBA8, SARDH, SPSB3, NPIPA1, GPR21, BPNT2, LTK, CLN8, THUMPD1, SESN1, LIN7B, TMEM187, RPS24, UBA7, NANS, PTPRG, UQCRC2, DCT, PROC, KCNC2, MEPCE, F2RL2, MTRR,
LRP1, FKRP, DBH, KALRN, LY6G6C, FUT5, PLA2G3, SYNGR2, BCAP29, ITGA10, PIK3CB, NF2, GPR135, R3HDM1, CSRP3, CD44, ADNP2, TRIM24, ADCY1, TMEM209, APOD, CHST3, SV2B, TPGS2, MCM3,
SEC62, ONECUT2, TRIO, CYP20A1, IVD, GOT2, ZNF747, MYH1, GPR107, PAIP1, GCGR, COPS8, KIF4A, ARRB1, ANKRD12, POLR2E, PCNA, OR52A1, GLUD1, RAD51, TOP2A, SUPT20H, PKD2, USP1, SEMA6D
